Set: NN-Dimethylformamide-2100 mg/kg in Saline-Rat-Liver-1d
Species: Rattus norvegicus
Database: Enrichr library DrugMatrix
Set type: genes differentially expressed in rat or human cells and tissues after a compound
Resource: https://ntp.niehs.nih.gov/drugmatrix/

Up-regulated or higher (297):
Abcc2, Abhd14b, Abtb2, Acaa1b, Acads, Acox1, Acox2, Acsl1, Acsl5, Acta2, Adam10, Adh1c, Adi1, Adra1b, Adtrp, Ahcy, Akap4, Akr1c14, Amacr, Ammecr1l, Anapc2, Ap2b1, Ap2m1, Apcs, Apoa1,
Apoe, Asic3, Atp5f1d, Atp5mc2, Atp5pb, Azgp1, B3gnt7, Banf1, C13h1orf115, C3, C8b, Canx, Capn15, Capn9, Ccng1, Cd302, Cd63, Cdc42, Cdc45, Cdkn1a, Cdo1, Ces1c, Chrna1, Cisd1, Cldn3,
Clec4f, Clu, Coa5, Col18a1, Comt, Cops9, Cox5a, Cpq, Cpt1a, Crot, Cth, Ctsc, Ctsd, Cyp1a1, Cyp1a2, Cyp2c11, Cyp2c6, Cyp2e1, Cyp3a23-3a1, Cyp4f6, Cyp51, Dapk1, Ddx24, Degs1, Desi2,
Dhtkd1, Dmgdh, Dnajc3, Dohh, Dpys, Dstn, Dusp2, Ebp, Echs1, Eci3, Eef2, Ehhadh, Eif2s2, Eif5, Emc10, Emc3, Enpp2, Ephx1, Erlin1, Exosc4, F5, Faap24, Fabp7, Fads1, Fah,
Fetub, Fgb, Fh, Fmo3, Foxa3, Foxn3, Fth1, Gadd45a, Gamt, Gatad2b, Ghdc, Gorasp1, Gpha2, Gsta2, Gstm1, Gstt3, Hal, Hao2, Hmgcr, Hmgcs1, Hpn, Hrg, Hspa8, Hspb3, Ibsp,
Idi1, Isg20l1, Itih3, Itih4, Itm2c, Kansl2, Katnbl1, Kcna2, Klf9, Kmt2b, Kynu, Lage3, Lamp2, Lamtor1, Lcat, Leng9, Lrp1, Lypla2, Mapk14, Marchf6, Masp2, Mat1a, Mbd3, Mbl1, Mfsd2a,
Mgat1, Mgat3, Mgst1, Minpp1, Mllt6, Mpc1, Mpnd, Mpst, Mrnip, Mrps5, Msl2, Mst1, Mtarc1, Mtarc2, Mtch2, Myd88, Myh9, Myo9a, Ndufb10, Ndufb8, Nherf1, Nipsnap1, Nit2, Npm1, Nradd,
Nsdhl, Nudt4, Oxa1l, P2rx2, P4hb, Pabir1, Pccb, Pcyt2, Pdia3, Pdia4, Peli1, Perp, Pgam1, Pgap6, Pgrmc1, Pigu, Pip5k1c, Pkd2, Plau, Plbd2, Pld2, Plg, Polg2, Pom121, Pon1,
Ppif, Ppm1f, Ppp2r1b, Prdx4, Psma6, Psmb3, Psmc5, Psmd4, Psme3ip1, Ptpn7, Pttg1ip, Pxmp4, Rack1, Rai14, Rbm25l1, Rcl1, Retsat, RGD1564906, RGD1565157, Rnf10, Rnf19a, Rnf5, Rnh1, Rpl10, Rpl18,
Rpl6, Rps10, Rpsa, Rraga, Rrp7a, S100b, Sars1, Sdc2, Sdf2l1, Sds, Selenow, Sephs2, Serp1, Serpina10, Serpina11, Serpina3n, Serping1, Serpini2, Sh2b1, Shmt2, Sigmar1, Slc10a1, Slc17a5, Slc22a7, Slc25a20,
Slc2a2, Slc37a4, Slc38a3, Slc6a13, Slc7a12, Slc7a9, Slk, Smad5, Smim14, Sod1, Spon2, Sptbn1, Srek1ip1, Srsf5, Sstr2, Stard10, Stat2, Stbd1, Sub1, Thada, Timm23, Tln2, Tm4sf4, Tmbim6, Tmem97,
Tns1, Tpsb2, Trim28, Trir, Trnt1, Tsku, Tspan12, Tuba1b, Ubqln1, Ugt2b15, Upb1, Urah, Usp2, Vamp4, Vps29, Vps33b, Vps51, Wbp1l, Xirp1, Yipf5, Zfp536, Zp3

Down-regulated or lower (303):
Sec11a, Vkorc1, Serpina3c, Trappc13, Rpl35a, Larp7, Psmb10, Guk1, Septin9, Manf, Pc, Sar1b, Cox7b, Cd74, Pfdn1, Fbxo9, Aadat, Ece1, Psme2, Phb2, Id2, Dhrs11, Alb, Gpalpp1, Abcb11,
Ivd, Fabp1, Dynlt3, Tsen34, Selenoh, Pgk1, Proc, Stac3, Sts, Cmpk1, Park7, LOC100910973, Hadhb, Map2k5, Skap2, Tst, Gadd45gip1, Pmvk, Nme2, Aifm1, Bckdhb, Adora3, Tent2, Pex13, Abhd2,
Pecr, C1qbp, Dnaja2, Ppp1r3c, Cops4, Rpl32, Mrps35, Tars1, Ubl3, Ca3, Mrpl15, Inmt, Acadl, Nupr1, G6pc1, Eif2s1, C2, Gars1, Etfb, Stat3, Sdhd, Hprt1, C9, Cxxc5, Rps8,
Fcf1, Tcp1, Atp5mf, Acadvl, Asgr2, Rpl12, Wfdc2, Agxt2, Mrps24, Oaf, Nlgn2, Pdia5, Pdcd2, Lgals8, Dcun1d5, Avpr1a, Arhgef28, Arhgef19, Tgm2, Ldhal1, LOC120101643, Nnt, Ang, Zfp36l1, Serpina3m,
Mrpl16, Dars1, Tmem150a, Gsta3, Gckr, Arap1, HSD3B, Ip6k1, Rpl29, Mrfap1, Aadac, Rpl23, Tnfaip1, Ldha, Rexo2, Kmo, Vtn, Cd14, Zfand6, Rps6, Tbca, Lamtor2, Plac8, RT1-Da, Slco1a1,
Esd, Marveld1, Glod5, Cxcl12, Inhbe, Gusb, Serpind1, Haao, Rps17, Mgat4b, Aldh6a1, Tmem14c, Apoa2, Bsg, Nrep, Ndufa5, Ppa1, Apoa5, Rtcb, Ugdh, Rps11, Tat, F10, Hacl1, Gclc,
Nop10, Mrps7, Tsc22d1, Pxmp2, Hp, Fads2, Osgin1, Ethe1, Glul, Rps19, C4bpa, Nipsnap3a, Txnip, Snw1, C4bpb, Clta, Abcc6, Lhpp, Mal2, Dram2, Lactb2, Fasn, Eef1b2, Ndufb11, Baat,
Pnp, Adss2, Sdhb, Tacr1, Glyatl2, Hsbp1, Rbis, Fst, Gnb1, Pklr, Ccl6, Yipf1, Cp, Sert1, Uqcrh, Prelid1, Hnrnpk, Gnmt, Cdh1, Pmpca, Tmem205, Nr1h3, Tmpo, Sc5d, Rnaset2,
Selenop, Nptxr, Trap1, Cnppd1, Pts, Gc, Insig2, Spcs3, Carhsp1, Cfi, Plbd1, Eif3h, Stmn1, Pnrc1, Pck1, Cela1, Bri3, Cnn3, Rps3a, Itga7, Cyp2c22, Cyp3a18, Txn1, Cib1, Hmga2,
Srd5a1, Cyp2a2, Pyroxd2, Tpt1, Rbbp7, Pemt, Atp5f1c, Timm10, Gcgr, Tyrobp, Ugp2, Aldh3a2, Atp5po, Hsd17b6, Larp4b, Isca2, Rps20, Tmem176a, Cyp7a1, Adh4, Psmd5, Vmp1, Gbe1, Sparc, Acp2,
Psmb7, Gfm1, Bkgd, Nr1h4, Map4k3, Pah, G0s2, Mif, Ndufs2, Ndufa10l1, Pcbp1, Lsr, Amfr, Nfe2l2, Atp5mc3, Churc1, Apoc1, Fam120a, Slc25a25, Cul3, Prph, Prdx1, Pigr, Pdcd6, Clpx,
Msrb1, Ppcs, Cmbl, Tmed7, Timm13, Hspe1, Micos10, Khk, Akr1a1, Mrpl30, Kgd4, Tmed9, Calm2, Rnase4, Slc22a1, Dus1l, Atp5mc1, Psmc2, Dync1i2, Ldhd, C5l1, Rarres2, Actl6a, Napa, Cnot8,
Popdc2, Rps15, Rbp1
